Set: Dimemorfan
Species: Homo sapiens
Database: Enrichr library LINCS L1000 Chem Pert Consensus Sigs
Set type: genes differentially expressed after treatment with a drug or compound
Resource: https://maayanlab.cloud/sigcom-lincs/#/Download

Up-regulated or higher (248):
ACAA2, ACADL, ACAT2, ACTA2, ACTG2, ADA, ADAMTS5, ADGRF5, ADGRG2, ADH1B, ADM, AKAP8, AKR1B10, ALDH9A1, AMIGO2, ANGPTL4, ANP32E, ANXA5, AP3S1, APLNR, ASPH, ASRGL1, ASXL2, ATP10D, AVIL,
BAG3, BAMBI, BEX1, BNIP3, BST2, CA12, CCL19, CCL2, CCNG2, CCR5, CD200, CDC20, CDKN3, CEBPB, CHD9, CHEK1, CHI3L2, CLCA4, CLEC3B, COL15A1, COL2A1, COPA, CP, CREB3L2, CREG1,
CSNK1E, CTSC, CTSG, CUX2, CXCL10, CXCL12, CXCL13, CYP26B1, DDR2, DDX39A, DERA, DIAPH2, DLK1, DMBT1, DNAJA3, DUSP11, DUSP7, ECM1, EDN1, EDN3, EFHD1, EGLN3, ENO1, ENPP1, EPB41L3,
ESR1, EXOSC4, FA2H, FABP4, FABP5, FAM3C, FN1, G0S2, GMFB, GNAI1, GPNMB, GPX3, GYG2, HAPLN1, HHIPL2, HK2, HLA-DRA, HNMT, HOXA10, HOXC6, HOXD1, HP, HPGD, HSD17B11, HSPA6,
HSPB8, ID2, ID3, IFI27, IGF1R, IKBKE, IRS1, ITM2A, KBTBD11, KCNE4, KCTD14, KHDRBS3, KIF1A, KLHL23, KRT1, LCP1, LIPG, LMCD1, LMO3, LOX, LOXL2, MAGEA1, MAGEA12, MAGEA3, MAGEA6,
MBP, MCUB, MLPH, MN1, MOK, MSN, MSX1, MT1E, MT1F, MT1G, MT1H, MT1HL1, MT1X, MT2A, MUC5B, MYB, MYCN, MYRF, NAP1L3, NCAM1, NDN, NDRG1, NNMT, NPR3, NR2F6,
NTS, OPHN1, P3H1, PAFAH1B1, PAPSS2, PBX1, PCDH17, PCDH8, PDGFRA, PDZRN3, PHGDH, PIEZO2, PJA1, PKP4, PLA2G2A, PLCB4, PLIN1, PLIN2, PLPP3, POLE2, POLR3G, PPP1R3C, PRDX6, PRKX, PRRG1,
PTGIS, PTK2, PUDP, PWP1, PXDN, PYCR1, RAB33A, RAB3GAP2, RAPGEF3, REC8, RGL1, RGS5, RHOBTB3, RIN2, RPL39L, S100A7, S100A9, SCD, SCD5, SCGB1D2, SCGB2A1, SEC24D, SEMA3C, SERPINB2, SETD5,
SFRP1, SLC16A6, SLC26A2, SLC2A1, SLC2A10, SLC39A8, SLC75A1, SMC1A, SNAI2, SNX10, SOX10, SPANXC, SPOCK1, SRGN, SST, STC1, STC2, TBL1X, TBX3, TCF4, TENT5A, TFPI, TGFBI, THBS2, TIMM9,
TNFRSF10B, TNS3, TOX3, TRIB3, TSPAN5, TYMP, UBR4, UCK2, UGDH, USP9X, VCAN, VLDLR, VPS72, WASHC5, WIF1, WSB1, XBP1, ZDHHC17, ZEB2, ZMYM3, ZNF22, ZNF395, ZNF652

Down-regulated or lower (244):
ABCA3 ACE2 ACLY ADAT1 ADGRE5 AKR1C3 ALDH1A1 ALOX5 AOC1 APOBEC3B APOM AQP3 AREG ARPP19 ASPN BAD BCL2A1 BEX4 BID BIRC2 BMP6 BSG BTG1 C2CD5 CA2
CALB1 CAPN1 CCN2 CCN3 CD58 CD9 CDH1 CETN2 CHN1 CHP1 CIAO3 CKB CLIP2 CLTA CLU COL10A1 COL1A1 CRIP2 CSGALNACT1 CSTA CXCL1 CYCS CYP1A1 CYP1B1 CYP4B1
CYTIP DDX3Y DIO1 DIPK1A DIRAS3 DNAJA1 DPEP1 DUSP5 EAPP ECPAS EIF1AY EIF5A EIF5B ELF3 EML1 EMP1 ENPP4 EPCAM ETNK1 FABP1 FAIM FGFBP1 FGFR3 FOLR1 FOS
FTH1 FZD5 G3BP1 GABRP GADD45A GALNT3 GAS1 GLIPR1 GPD1L GPER1 GPM6B GPX4 GRAMD1C GRB7 GRIA2 GSTA1 GUCY1A1 GULP1 HIPK1 HMGA1 HNRNPA0 IFT57 IGFBP2 IL7R ILK
IRF7 IRS2 ISG20 ITGA6 JAG2 KCTD12 KDM5D KLF5 KLF6 KLK10 KLK5 KRT13 KRT81 LCN2 LGALS3 LPAR6 LRRC15 LTB LTBP1 LTBP2 LTBP3 LTF LY75 MAMLD1 MAPK9
MDK MIPEP MLF1 MMP1 MMP7 MMRN1 MPZL2 MSLN MSMB MVP MYO6 NDRG2 NDUFA1 NDUFS8 NETO2 NFATC3 NR1H2 NR4A1 NT5DC2 NT5E OAT OLFM4 OMD P4HTM PBX3
PCDHGA3 PDAP1 PDLIM4 PELI1 PENK PERP PF4 PGAP3 PGC PHYH PIK3CA PLA2G4A PLEKHF2 PNMA8A POLR2J POLR2J2 POSTN POU2AF1 PPBP PPID PRKCA PRMT1 PRPF4 PSAP PTMS
PTP4A1 PTP4A3 PTPRZ1 PYCARD QPCT RAB11FIP1 RAD23B RBKS RELN RFC2 RFK RFNG RGCC RLN2 RPP38 RPS4Y1 RRS1 SCGB1A1 SDC1 SERPINF1 SIK1 SLC25A14 SLC25A5 SLC31A2 SLC3A1
SLC4A4 SNCA SORBS2 SPAG1 SPINT2 SPON2 STEAP1 STX4 SVIL SYNE2 TACSTD2 TAGLN2 TARBP1 TCEAL1 TCIM TGFB1 TGFB1I1 TGFBR2 TIMM22 TLE5 TLN1 TMEM158 TMEM255A TMT1A TNFAIP6
TNFRSF12A TNFRSF17 TPD52L1 TRAPPC3 TSPYL5 TUBB2A TUBB6 TXNIP UBE2J1 UBE3C UCHL1 USP14 VCL VIL1 VSNL1 WASF3 YBX3 ZNF394 ZSCAN16
